Organism: Homo sapiens
Source: Enrichr library Table Mining of CRISPR Studies
Set type: hits from tables of published CRISPR screens

Genes (9):
HDC MRPL3 DPP6 HTR2B SLITRK1 CNTNAP2 HTR1A IMMP2L CDH2

Gene set: Td disrupted genes, PMC4746269 (Table1)
Study: PMC4746269
